CRCGN016_MCF10A.WT.HP_24H:C06
Homo sapiens, Harmonizome dataset Carcinogenome Chemical Perturbation Carcinogenicity Signatures

indirubin 11.11 um perturbation at 24 h in MCF10A.WT.HP (Carcinogenome)

Set type: small molecule perturbation
Association: gene-small molecule perturbation associations by differential expression of gene following small molecule perturbation
Measurement: gene expression by L1000 assay

Increased expression (14):
- SPAG4 (sperm associated antigen 4)
- HMOX1 (heme oxygenase 1)
- DCUN1D4 (defective in cullin neddylation 1 domain containing 4)
- IL1B (interleukin 1 beta)
- TIPARP (TCDD inducible poly(ADP-ribose) polymerase)
- HBB (hemoglobin subunit beta)
- CHN1 (chimerin 1)
- CRELD2 (CRELD disulfide isomerase 2)
- TXNRD1 (thioredoxin reductase 1)
- GADD45A (growth arrest and DNA damage inducible alpha)
- SATB1 (SATB homeobox 1)
- NFATC3 (nuclear factor of activated T cells 3)
- H2BC21 (H2B clustered histone 21)
- SMIM40 (small integral membrane protein 40)

Decreased expression (13):
- CD44 (CD44 molecule (IN blood group))
- JMJD6 (jumonji domain containing 6, arginine demethylase and lysine hydroxylase)
- PCCB (propionyl-CoA carboxylase subunit beta)
- CIAPIN1 (cytokine induced apoptosis inhibitor 1)
- CD81 (CD81 molecule)
- MXRA7 (matrix remodeling associated 7)
- TES (testin LIM domain protein)
- TP53 (tumor protein p53)
- TYROBP (transmembrane immune signaling adaptor TYROBP)
- SYNGR3 (synaptogyrin 3)
- RALGDS (ral guanine nucleotide dissociation stimulator)
- KDM3A (lysine demethylase 3A)
- ARID4B (AT-rich interaction domain 4B)
